Gene set: CPC005 A549 24H-manumycin a-10.0
Species: Homo sapiens
Database: Enrichr library LINCS L1000 Chem Pert
Set type: genes differentially expressed after treatment with a drug or compound
Resource: https://clue.io/

Up-regulated or higher (26):
EIF5B, SH3BP5, NR0B1, NR0B2, CLCNKB, SLC5A6, DAPK1, ARID5B, CLDN15, ARIH1, ITM2B, CROCC, NOX4, ZNF365, PHKB, AKR1B1, RASGRP2, PPP2R5D, CORO1A, CEP164, TLE6, ARID3B, PRMT2IP, KIF18B, CEP76,
KCNJ12

Down-regulated or lower (23):
TMEM97, BLOC1S1, DKK3, CTTN, BBIP1, ZDHHC6, BLNK, ERG28, HESX1, PROS1, CA12, ADK, BCAT1, AJAP1, BAHD1, FLAD1, CD164, NOVA1, CYP2D6, CASP10, KIF14, APEH, SLC35F2
